Organism: Homo sapiens
Source: Enrichr library RNAseq Automatic GEO Signatures Human
Set type: genes differentially expressed between conditions of a GEO RNA-seq study

Up-regulated or higher (250):
ABCA7, ABCD2, ABHD16B, AC073850.6, ACY1, ADAMTS12, ADAMTS13, ADAMTS7, AEN, AK1, ALPL, ALX4, APLN, ARHGAP39, ARSA, ATAD5, BAIAP2L2, BEST1, BMPER, BRIP1, BTBD19, C14orf39, CA12, CACNG8, CANT1,
CCDC8, CD1D, CD82, CDC42EP5, CDC50A, CDH11, CDKN2A, CDT1, CEACAM1, CEL, CEP43, CHPF, CHST12, CIDECP1, CKAP2, CLDN9, COL16A1, COL1A1, COL1A2, COL3A1, COL4A1, COL4A2, COL5A1, COL5A2, COL5A3,
COL6A1, COL6A3, COMP, CPT1B, CSPG4, CUL7, CXCL9, CYP11A1, CYP7B1, DCAKD, DCLK3, DNAH2, DOT1L, E2F1, EDA2R, EDNRB, EFNB3, EMC3-AS1, ERVW-1, ESM1, EXOC3L1, EXTL3, F2R, FAM151A, FAM174B,
FGFR2, FOLH1, FOXD2, FOXM1, FZD2, GALNT2, GANAB, GATD1, GPT, GRB14, GRIN2D, GS1-124K5.10, GSTM2, GTSE1, HAAO, HOXD10, HOXD9, HS3ST3A1, HSPG2, IDO1, IGF2, IGFBP3, IKZF3, IL34, INHA,
INSR, IQSEC3, IVNS1ABP, KATNAL2, KCNC3, KCND2, KIF2C, KLRD1, KRABD2, KRT8P12, LAMA4, LAMC1, LAMC3, LGALS3BP, LINGO1, LOXHD1, LOXL3, LRP1, LRP4, LTB4R, LZTS1, MAMDC4, MAP4K4, MAP6D1, MAPKAPK2,
MAVS, MDM2, MGAT4B, MICALL2, MKI67, MME, MXD4, MXRA8, MYL3, MYORG, NETO2, NID1, NID2, NLK, NMUR1, NT5C2, NT5DC2, OBSL1, OSBP2, PAG1, PAK6, PANK3, PAPPA, PARP10, PARP3,
PDE1B, PEAK1, PGF, PHLDA3, PKMYT1, PLAG1, PLAGL1, POLH, POPDC2, PROB1, PTCHD4, PTK7, PTPN22, PXDN, RAC3, RASAL3, RFLNB, RGPD6, RP11-288H12.3, RP11-722G7.1, RPTOR, RUNX1, S1PR3, S1PR5, SACK1H,
SAMD14, SCARF2, SCN8A, SDC3, SEMA4F, SEMA7A, SLC16A12, SLC1A4, SLC1A5, SLC25A22, SLC25A35, SLC25A45, SLC27A1, SLC9A3, SLIT2, SMC4, SMOX, SMYD4, SPATA18, SPOCK2, SPRYD4, SRGAP3, SSH2, SSX2IP, STOML1,
STPG3, SYMPK, SYNE4, SYTL1, TBC1D10C, TCF23, TEN1-CDK3, TENT4A, TFPI2, THBS4, TLCD2, TMEM119, TMEM163, TMEM201, TMEM229B, TMEM41B, TMEM53, TMSB15B, TNFRSF10C, TNFRSF4, TNFRSF9, TNFSF15, TOP2A, TPTEP1, TPX2,
TRAF1, TRO, TTC34, TYMS, UBALD1, UBFD1, UCP2, UNC5B, VWA1, WDR24, WDR81, WHAMMP2, WHAMMP3, ZBTB37, ZFHX4, ZFP41, ZMAT3, ZNF117, ZNF135, ZNF233, ZNF497, ZNF580, ZNF605, ZNF629, ZNF8

Down-regulated or lower (250):
ABC7-42404400C24.1, ABLIM1, ACTA2, ADGRB3, ADGRL3, ADRA2C, AMIGO2, ANGPTL1, ANGPTL5, ANK3, ANXA4, AOPEP, APOB, ARFGEF3, ARHGEF25, ATL1, AXL, BAG2, BCAM, BEX5, BLOC1S5, BMERB1, BMP7, C14orf132, C1orf21,
C1QTNF2, C1QTNF3, C2CD4C, C6, C6orf132, CADM3, CADPS2, CALHM2, CARD10, CARNS1, CC2D2A, CCL14, CD320, CD55, CDH19, CEP68, CFAP36, CHRD, CLDN11, CMTM8, CNN1, CNTNAP3B, CNTNAP3P2, COCH, COL28A1,
COL9A3, CRISPLD2, DACT2, DBN1, DBNDD2, DKK2, DMAC2, DSC2, DSTN, DTNA, EBF3, ECSCR, EFHD1, EGLN1, EGLN3, EIF5A2, ELOVL7, ENDOD1, ENTPD1, ERBB3, ERBB4, ETS2, F10, FABP3, FAM13C,
FAM181B, FGFR3, FHL5, FOXC1, FOXF2, FRY, GABRA2, GALNT12, GATA2, GATA6, GFPT2, GFRA3, GIMAP1, GIMAP4, GIPC2, GPM6B, GPNMB, GRK5, HEY2, HID1, HMCN2, HMGCLL1, HOPX, HSD17B11, IFITM1,
IGF1R, IRF6, ITGA11, ITGB4, ITGB8, JAM2, KBTBD4, KCNS3, KRT19, L1CAM, LDHAL6CP, LENG9, LIFR, LMO2, LPCAT4, LRRC1, LTA4H, LYST, MAL, MAMDC2, MATN3, MCOLN3, MEOX2, MLLT3, MLPH,
MMP27, MPP7, MRPL18, MSANTD3-TMEFF1, MTUS1, MUSTN1, MYEF2, MYH11, MYO5B, MYOC, NALF1, NAP1L2, NBL1, NCAM1, NEBL, NEURL1B, NHEJ1, NKX3-1, NOC2LP1, NPNT, NRN1, NSG1, NSMCE3, NTN4, NTNG2,
NTRK3, OCIAD2, OLFM1, PARM1, PBX3, PCDHA3, PCSK6, PDE5A, PDLIM5, PGAP4, PGM5, PIERCE2, PIP4K2C, PKP4, PLAT, PLCB4, PLCXD3, PLEKHB1, PLN, PLP1, PNMT, POLB, PPM1J, PPP1R21, PPP1R36,
PRCP, PRMT9, PROCR, PROSER2, PRR15, PRSS12, PTGIS, QPCT, REEP1, RERG, RERGL, RGPD5, RIC3, RORB, RP11-382A20.3, RUNDC3B, RYR3, SBSPON, SCARA5, SCN7A, SEMA3E, SH3BGRL, SLC10A6, SLC25A30, SLC6A15,
SLC6A16, SLC6A4, SLCO4A1, SLPI, SNTG2, SNW1, SORBS2, SPNS2, SRSF5, SSTR1, ST6GAL1, ST6GALNAC1, STXBP6, SUCNR1, SULF1, SUSD5, SVIP, SYCE1, SYNPO2, SYT15, TACR1, TAFA5, TAGLN, TCEAL1, TCEAL3,
TCEAL4, TCEAL7, TGFBI, TGFBR3, THBD, TMEM108, TMEM255A, TMEM273, TMEM35A, TNFRSF8, TPD52L1, TPM1, TRIM29, TSPAN2, TSPAN7, TSPOAP1, TSPYL5, TSTD1, TUBA4A, TWIST2, WNT2, XKR4, ZNF385B, ZNF385D, ZNF518B

Set: Reduced Lipolysis Accumulation Lipomas GSE141027 1
Study: GSE141027
